EXTL2
Homo sapiens, Harmonizome dataset LINCS L1000 CMAP CRISPR Knockout Consensus Signatures

exostosin like glycosyltransferase 2 (NCBI Entrez Gene Database, 2135)

Link: https://ncbi.nlm.nih.gov/gene/2135
Set type: gene perturbation
Association: gene-gene associations by differential expression of gene A following perturbation of gene B
Measurement: gene expression by L1000 assay

Increased expression (250):
SSBP2 CA2 SPARCL1 IGFBP5 CHN1 TMT1A CXCL12 ARPP19 PLK1 COQ8A TSPAN7 MT1F SORBS1 CYBRD1 HAT1 ANPEP TNNT1 SELENOP SAP30 MT1E SLC26A3 NUSAP1 MT1G FAIM IGFBP2
ADH1B HHEX FKBP5 PLN SLC22A4 PRIM1 FABP5 TXNDC9 PDE2A A2M COMMD10 CDKN2C RPA3 DNASE1L3 PLPP1 CPE ENPP2 DAXX NPY1R CHN2 PDK4 CLIC2 ACYP2 MT1X KIF20A
PLPBP OIP5 PLA2G2A FHL1 SPARC PRKD3 EAPP MT1HL1 DCXR CCNA2 ADH1C PDE4B SLC5A6 UQCRC2 ECI2 RARRES1 TGFBR2 PDLIM3 SPC25 NR2F2 CEP68 RANBP1 COPS4 CD36 HADHA
PTTG1 LYVE1 TNC RPRD1A CSRP3 NTS CHKB GLUL POLE2 RTN1 FGF13 C7 PLEKHF2 CXCL13 HMMR GPM6B MDFIC ATG5 TMEM158 TMSB15A LCP1 SAR1B CLDN8 NPTX2 LMNB1
NUDT21 SPTSSA TMEM38B WT1 MAT2A COL15A1 ITGB3BP CRIP2 TFPI UGP2 TRIB2 MT1H MGP DUT EAF2 SLC4A4 CCNE2 MB RCAN1 FABP4 CASP1 BIRC5 PCK1 NUP37 CTNNAL1
CEP15 CDCA3 GINS2 NR2F1 MRPL40 C1QBP TMEM100 NEK2 C1orf115 RPP40 RMI1 SLC35A3 PTGER4 CLCA1 EFEMP1 HS2ST1 CCNB1 LGALS13 MYH2 IFT52 ACTA1 PRKRA DHRS11 DPYD ERLIN2
MOCS2 COX5B SFRP1 KCTD3 DLK1 PEX3 PTPRZ1 AKT3 DTWD1 PI4KA ZG16 NDUFAB1 FBXO11 KRT20 HOXB2 RNASE6 PCSK1 DLGAP5 RMDN1 FABP7 NETO2 ALDH1A1 GLUD2 FCGBP PLPP3
FGFR3 GAS1 WDR7 MRTFB APOBEC3B RNASEH2A ESD MSH2 CYCS AKR1C3 SLC35A5 HEPH PBK GSTA1 PBX1 ZBTB18 CRABP1 SMYD2 CDC20 CNN3 CLCA4 MYOT FABP1 CETN2 HSD11B2
PLP1 DMD TBC1D15 CCL21 SPON1 SPRED2 SLC15A2 PLSCR4 ATRAID SI NDUFB5 NFYB MRPL39 PDE8B EBAG9 PDSS1 AMH VBP1 GRIA2 OLFM1 NIPSNAP2 RAD51AP1 SKIC8 RCN2 SLC25A12
ASB13 CEP70 ABHD10 MT2A GIPC2 SMAD4 PHB2 TMEM14A UGT2A3 LIPT1 MDH1 ATP5F1C SMC2 PEX2 FBXO5 CDCA4 FMO5 ORC1 MAP2K6 AKAP7 ASPM PCLO RAB4A GPA33 CENPX

Decreased expression (250):
NFATC3, CHAC1, IFI27, HMOX1, MYO6, RPS4Y1, KRT14, S100A11, TUFT1, AMIGO2, CEACAM6, TNFRSF10B, CEBPA, ECM1, LCN2, PERP, CDKN1A, DNAJB2, LAMB3, PGGHG, TACSTD2, HSPB8, SKIC2, IGF2R, S100A12,
CTSD, KRT7, STC2, NEAT1, LAMC2, TCN1, CYBA, NKG7, STXBP2, KLK11, DUSP4, IL1RN, CXCL8, MET, PMEPA1, CXCL5, G0S2, FTH1, MVP, TESC, ALDH2, SHB, RRBP1, LYPD1, SLPI,
VNN1, COL9A2, AMOTL2, PLK2, SIK1, FGL1, MYH9, SLC7A5, HSPA1A, PTGES, ZMAT3, SQSTM1, USP47, FGFR1, TGFA, WSB1, COL16A1, EXT1, PPFIBP2, CDA, MLPH, DSP, BMP2, SPRR2B, ESR1,
PLAAT3, SH3BGRL3, PTK2B, TUBA4A, ISG15, JUP, LAT2, TNFAIP2, RHOF, ZKSCAN1, STK26, PLBD1, ZFP36, SLC2A6, EPHA2, FURIN, RBM47, THBS2, CCL20, SFN, MAST4, MINK1, LSR, DUSP10, SMAD7,
FLRT3, SOX9, KLK10, LBH, NPC1, QSOX1, CX3CR1, ANKRD11, BCL3, PDZK1IP1, TNFRSF12A, NAV2, INHBA, GNLY, MYRF, MXRA5, ACTN4, SLC6A14, ENAH, KLF2, FIS1, KRT16, MYC, HAL, TXLNA,
BRD4, ITGAM, ASS1, AHNAK, TRIP6, KRT17, AOPEP, LOC105375355, GP1BB, GNAS, TYMP, ALDH3B1, CMTM6, CRCT1, STK38, SFTPB, FKBP14, KIFC3, TP63, ASNS, SEMA5A, MSLN, AK1, TIMM17B, RFTN1,
PRKCSH, JUNB, EGFL6, NBEAL2, NOTCH2NLA, ARHGEF1, GADD45A, LAMA3, EPHX3, LOXL1, TSC22D4, DYNLL1, AKAP8, FBXO2, EHD1, CTH, BCAS1, RHOD, SIRPA, ERP29, GZMH, CDC34, HDAC9, BGN, PILRB,
JMJD1C, LYPD3, PKP1, MKRN1, FNDC3B, EIF6, RBCK1, FAM50A, EPS8L2, ZNF117, RGS3, CYP11B2, ERBB3, STX3, CTSA, SERPINB2, TIPARP, CUX1, FN1, CKAP4, KRTAP1-1, GLS, IFI6, RELB, CD14,
TSPAN15, SYNJ2, CTSZ, ARL4D, SLC1A1, PYCARD, GNG11, MAP9, SMAD3, PARP12, NPEPL1, RALGDS, ELAVL3, CTSH, GALNT11, CHPF2, GSTP1, LRP4, FBXW12, ZBTB43, ALDH8A1, SOX4, RHBDF1, GPRC5A, MICAL1,
SPON2, PTN, TFPI2, TRPM4, AUTS2, TPST2, GOLGB1, INAVA, EHD3, KIF5B, DHDDS, SPRR1B, QPCT, VGLL4, IGFALS, NT5C2, KRT19, DOCK9, PHLDA3, AHNAK2, CA12, BST2, PSMF1, KCTD17, DOHH
